Organism: Homo sapiens
Source: Enrichr library LINCS L1000 CRISPR KO Consensus Sigs
Set type: genes differentially expressed after knockdown, knockout, mutation or overexpression of the named gene
Resource: https://maayanlab.cloud/sigcom-lincs/#/Download

Up-regulated or higher (245):
A2M, ABCA8, ABCC3, ABHD3, ACAA2, ACSL5, ADGRL2, AGR2, AGT, AHCYL2, AKAP12, AKR1B10, AKR1C1, AKR1C2, AKR1C3, ALDH1A1, ALOX5, APOD, AQP1, AQP4, ARHGEF12, ARL5A, ARPP19, ASNS, ATP1A2,
BEX1, BTBD3, BTG3, C1QA, C1QB, CA4, CACNB2, CADPS2, CCK, CCND2, CD14, CD163, CD34, CD36, CD55, CD59, CEACAM1, CEACAM6, CHI3L1, CHI3L2, CHMP5, CHST2, CLCA1, CLTA, CNN3,
CNR1, COL5A2, COMT, COX7A1, CPD, CRYAB, CST3, CTSH, CXCL2, CXCL3, CXCL5, DHDDS, DHRS11, DHRS3, DKK1, DLC1, DNAJB6, DSP, DUSP5, EDNRB, EFNB2, EGR3, EIF1AY, ELOVL5, EMP1,
EPB41L3, FABP4, FABP7, FCGRT, FEZ2, FGF13, FILIP1L, FKBP1B, FMOD, FOXG1, G0S2, G6PD, GALNT12, GDF15, GJA1, GLRX, GNAS, GPC3, GPR37, GPX3, GRB10, GRIA2, GSTA4, GSTT1, HBEGF,
HDGFL3, HLA-DPB1, HNMT, HOPX, HPGD, HPGDS, HS2ST1, ID2, IER5, IFI44, IFI44L, IFI6, IFIT1, IGFBP5, IL1B, IL1R2, IL1RN, INHBB, IPCEF1, ISG15, ITGAM, ITGB2, ITM2A, KANK1, KCTD14,
KDM5D, LASP1, LHFPL2, LMO2, LMO3, LMO4, LTF, LYVE1, MALL, MAP3K8, MEOX2, MERTK, MEST, MET, MGP, MOB4, MRPS30, MS4A4A, MT1M, MT3, MX1, MYBPC1, NCKAP1, NME4, NOVA1,
NPTN, NPY, NPY1R, NR2E1, NRCAM, NRN1, OAS1, OBSL1, OLA1, OLFML3, OXTR, PARVB, PCLAF, PCNA, PDGFD, PDK4, PEG3, PGC, PHACTR2, PID1, PLBD1, PLCE1, PLOD2, POSTN, PPIC,
PSMG2, PTGS2, PTPRN2, QPCT, RAB11FIP1, RBP1, RNASE1, RNASE6, RNF103, RPS4Y1, RPS6KA3, S100A12, S100P, SAMSN1, SATB2, SCGB1A1, SCRG1, SELENOP, SFTPD, SH3GL3, SLBP, SLC12A7, SLC17A7, SLC1A3, SLC26A2,
SLC26A3, SLC2A10, SLC35G2, SLC6A14, SMAD7, SMARCA1, SMOX, SNAP25, SNX5, SOX9, SPARCL1, SPRY1, SPTBN1, SRC, STK38L, SV2B, SYBU, SYNM, TCIM, TENT5A, TGFB1, TGFBI, TIMP4, TM4SF1, TMEM100,
TMEM230, TNC, TNFAIP6, TNFRSF21, TPD52L1, TRIB2, TSPAN13, TSPAN6, TSPYL5, TUBG1, TXNDC9, TXNL1, TYMS, UCHL1, VGLL4, VSIG4, VSNL1, WIF1, YWHAH, ZMAT3

Down-regulated or lower (243):
TMT1A, MT1X, DEGS1, SLC22A1, HNRNPH3, TWNK, ID1, FBP1, NOAZFP, WDR26, MBNL1, DIPK1A, BCAM, DPYSL3, NVL, RAB29, RIPK4, PRPF4, PRKX, PHTF2, ALCAM, PLAU, TRIM14, IFI16, HOXC6,
TGIF2, DENND1A, TDP1, WDR3, USP9X, BIRC3, ASRGL1, WFDC1, IL2RG, HPD, ABCC5, SCUBE2, CLEC11A, DEFB1, SHLD2, SLPI, SLC6A8, DHODH, KRT14, ADA2, ESR1, BGN, JADE3, SPRR3, LITAF,
PSME1, AP3S1, NUP93, DIAPH2, FBLN5, PDE10A, BPHL, ACVR1B, SF3B3, CTNNAL1, S100A7, LTBP2, THBS2, AKR7A3, GAL, OXCT1, GATA2, HOXB6, KIF23, PLPPR3, SUPV3L1, FTO, PLAC8, LRRC15, SPAG5,
XPO7, FASN, GSTM3, VNN1, DDIT4, EPB41L4B, NAE1, CRYBG1, CHEK1, LTB, C9, ANGPTL2, GNPTAB, RAI14, FBXO21, ACD, ATP2A3, KIF18A, AZU1, KIF20A, BSPRY, SET, LUM, GALNT6, SELE,
ZHX2, CES2, DCN, ACAT1, L1CAM, CD9, MCM10, FIS1, PLEKHA5, SHCBP1, PIK3CD, KIF14, NAT1, SEPHS1, ZBTB18, PSMC3IP, SHMT1, CCNF, TSPAN1, CEP55, LOXL1, ADD3, CALML3, ALDH8A1, AEBP1,
PRELP, LTBP4, RRAS2, NBPF10, RAP1GAP2, DCXR, SPARC, HOXC10, CTNNB1, AFM, LCN2, WNT5A, ASCL1, CXCL12, PALLD, MYB, PRUNE2, DGKZ, PBX3, COLEC11, MAL, SNAI2, CSTA, CEBPA, HNRNPA1,
DMTF1, SRM, TENT5C, GBA3, ESRP2, ACAT2, SCN3A, CENPE, BUB3, TATDN2, MSLN, PHACTR4, ARHGAP29, BICC1, PI3, SCGB2A1, MNAT1, PTGER4, PBK, CSDE1, DERA, AKR7A2, BHLHE41, C7, SLC3A1,
WASHC4, PEBP1, POLR3B, CYP2A6, SRRM1, CEP135, STAR, JCHAIN, FOS, CTBP2, SFRP4, S100A8, DHTKD1, EHHADH, CDV3, KRT13, CSRP2, COG7, COL10A1, CHST15, EEF1A2, CIRBP, ALB, SORL1, PDGFRL,
CDKN1B, ACP5, S100A2, SCNN1A, COXFA4L2, TAPBP, DAZAP2, HNRNPL, DLGAP5, ADGRG6, FAM111A, NOL9, NUCKS1, ALDOB, GAS1, SLC31A2, HSP90B1, SVIL, TFAP2C, CLCA2, AIDA, SDC1, COL6A2, TFF1, IL7R,
DLL3, MTFR1, CASP10, PDZK1IP1, PRKACB, AFG2B, PTPN3, AQP3, SLC39A8, PLCL1, CRELD2, PDGFRA, HAL, NOLC1, ERLIN1, CRP, MZB1, ADGRA3

Gene set: STMN4
